Gene set: kaempferol
Species: Homo sapiens
Database: Harmonizome dataset LINCS L1000 CMAP Chemical Perturbation Consensus Signatures
Description: A flavonol that has formula C15H10O6. (Chemical Entities of Biological Interest Ontology, CHEBI_28499)
Set type: small molecule perturbation
Association: gene-small molecule associations by differential expression of gene following small molecule perturbation
Measurement: gene expression by L1000 assay

Increased expression (2):
- TOMM34 (translocase of outer mitochondrial membrane 34)
- STUB1 (STIP1 homology and U-box containing protein 1)

Decreased expression (2):
- ZMYM2 (zinc finger MYM-type containing 2)
- ETV1 (ETS variant transcription factor 1)
